Organism: Homo sapiens
Source: Harmonizome dataset NIBR DRUG-seq U2OS MoA Box Gene Expression Profiles
Set type: drug perturbation
Association: gene-drug perturbation associations by differential expression of gene following drug perturbation
Measurement: gene expression by RNA-seq

Increased expression (1):
- SNRPD2 (small nuclear ribonucleoprotein D2 polypeptide)

Decreased expression (1):
SEC61A2

Gene list: AF-76-AY17_1uM
Dose=1uM, (1S,3aS,3bS,5aR,9aR,9bS,11aS)-N-(2-cyanopropan-2-yl)-9a,11a-dimethyl-7-oxo-1,2,3,3a,3b,4,5,5a,6,9b,10,11-dodecahydroindeno[5,4-f]quinoline-1-carboxamide, Steroid 5alpha-Reductase Inhibitors targeting SRD5A1, SRD5A2 (Novartis, 9821402)
Link: https://pubchem.ncbi.nlm.nih.gov/compound/9821402
